Set: CPC009 A549 24H-daunorubicin hydrochloride-10.0
Species: Homo sapiens
Database: Enrichr library LINCS L1000 Chem Pert
Set type: genes differentially expressed after treatment with a drug or compound
Resource: https://clue.io/

Up-regulated or higher (149):
AFF1, AGER, ANAPC5, APOOL, ARHGAP19, ATP6V0A1, CAPN10, CARD8, CAST, CCL17, CCND2, CHD8, CLCNKB, COCH, CPSF7, DPT, DPYSL4, DTX2, DUSP7, EID1, ENTPD4, ERBIN, ESR1, GJD2, GNL3L,
GRM5, HNRNPA3, HTR5A, HTT, HUNK, HUS1, IBTK, ICAM2, ID4, IDH3A, IER3, IFI44L, IFNA10, IFNW1, IGF2R, IGFALS, IL11RA, IL12A, IL22RA1, ITCH, ITGA1, ITGA10, ITGA2B, ITGB4, ITPR1,
JUN, KBTBD11, KCND3, KCNMA1, KEL, KHDRBS1, KHDRBS2, KLF12, KLHL20, KRT31, LDB3, LUM, MAB21L1, MAP4K5, MAPRE3, MEIS3P1, MPP3, MSX1, MTMR7, NBR1, NEU2, NEUROD6, NOS2, NPAS1, NPAS2,
NPHP4, NPTN, NR4A3, NRN1, NRP1, NRSN2, NRTN, OPRPN, P2RY14, P2RY2, PAK4, PDE4DIP, PIGF, PIGV, PLCE1, PNOC, POLR2E, PPFIBP2, PPIA, PPP1R9A, PRDM5, PRDM9, PRNP, PRPF18, PRPH,
PRR16, PTMA, PTPN21, QKI, RAB11FIP2, RADX, RBCK1, RBM42, RENBP, RGS9, RTN3, SNRPD3, ST8SIA3, SYNRG, TAF4, TAF6, TBC1D16, TCF12, TDRD3, TEAD3, TFDP2, TG, TGM2, TM4SF1, TM6SF1,
TM9SF1, TMEM106C, TMEM161A, TMEM38B, TMPRSS3, TOX4, TPI1, UCP3, ULK2, WFDC8, WWOX, ZBTB24, ZNF10, ZNF329, ZNF787, ZNF79, ZNHIT3, ZNHIT6, ZNRF4, ZP2, ZRSR2, ZSCAN18, ZSCAN2, ZWILCH

Down-regulated or lower (119):
ABCF1, ACACA, ADCY1, ADD1, ADH7, AGK, AGL, AMACR, AP3S2, APEH, APOBR, APPBP2, AQP1, ARHGAP25, ARHGAP44, ARID5B, ARPC2, ARRB2, ASB1, ASGR1, ATP2C1, ATP6V1D, ATP8B4, ATXN7L1, AUH,
B3GALT1, BABAM2, BECN1, BMP7, BMS1, CA12, CALM1, CAPN9, CAPNS1, CAPRIN1, CARMIL1, CASP3, CBFB, CCHCR1, CCNL1, CD86, CDC25B, CDHR1, CDV3, CENPC, CENPM, CEP83, CEP85, CHD3, CHI3L1,
CHIC2, COBLL1, CORO1A, CPNE6, CTSD, CTSS, CYP3A5, DAXX, DDR1, DFFA, DIAPH1, DMXL2, DNAH6, DPP3, DPP6, EIF1AX, EML3, EPHA3, EXO5, FBXO11, FBXW7, FCAR, FDFT1, FGFR2, FKBP4,
FOXD2, GAD1, GDI2, GFER, GFI1B, GLUD2, GNA11, GRB10, HADHB, HAND2, HAUS7, HEG1, HLA-DPA1, HLTF, HNRNPH2, HOXD10, HROB, INPP1, JADE2, JMJD6, KAT6A, KIT, LINC00652, MAPKAPK5-AS1, NALF2,
NPC1, NUP62, PGM1, PHGDH, PIK3R3, PTK2B, PTPRK, RAC2, RECK, RFX5, SCP2, SKIC2, SMIM8, SOX11, TNIP1, TSPAN3, TUBB6, USP14, ZNF586
